Organism: Homo sapiens
Source: Harmonizome dataset Tahoe Therapeutics Tahoe 100M Perturbation Atlas
Set type: drug perturbation
Association: gene-drug perturbation associations by differential expression of gene following drug perturbation
Measurement: gene expression by RNA-seq

Increased expression (100):
- PSD3 (pleckstrin and Sec7 domain containing 3)
- ASPH (aspartate beta-hydroxylase)
- KCNMA1 (potassium calcium-activated channel subfamily M alpha 1)
- HMGA2 (high mobility group AT-hook 2)
- GBE1 (1,4-alpha-glucan branching enzyme 1)
- CEMIP (cell migration inducing hyaluronidase 1)
- RABGEF1 (RAB guanine nucleotide exchange factor 1)
- MCTP2 (multiple C2 and transmembrane domain containing 2)
- DOCK5 (dedicator of cytokinesis 5)
- HERC4 (HECT and RLD domain containing E3 ubiquitin protein ligase 4)
- IGFBP3 (insulin like growth factor binding protein 3)
- NPAS2 (neuronal PAS domain protein 2)
- PDE10A (phosphodiesterase 10A)
- CLIP4 (CAP-Gly domain containing linker protein family member 4)
- PDLIM5 (PDZ and LIM domain 5)
- BBS9 (Bardet-Biedl syndrome 9)
- MMP12 (matrix metallopeptidase 12)
- COL7A1 (collagen type VII alpha 1 chain)
- FNIP1 (folliculin interacting protein 1)
- ZSWIM6 (zinc finger SWIM-type containing 6)
- RERE (arginine-glutamic acid dipeptide repeats)
- FTH1 (ferritin heavy chain 1)
- HPCAL1 (hippocalcin like 1)
- P4HA2 (prolyl 4-hydroxylase subunit alpha 2)
- LHFPL2 (LHFPL tetraspan subfamily member 2)
- SERPINE2 (serpin family E member 2)
- ZCCHC7 (zinc finger CCHC-type containing 7)
- TTC3 (tetratricopeptide repeat domain 3)
- ASAP1 (ArfGAP with SH3 domain, ankyrin repeat and PH domain 1)
- PLOD2 (procollagen-lysine,2-oxoglutarate 5-dioxygenase 2)
- SKAP2 (src kinase associated phosphoprotein 2)
- PLEKHA4 (pleckstrin homology domain containing A4)
- SETBP1 (SET binding protein 1)
- MMP24OS (MMP24 opposite strand)
- JARID2 (jumonji and AT-rich interaction domain containing 2)
- HOOK3 (hook microtubule tethering protein 3)
- TRPC1 (transient receptor potential cation channel subfamily C member 1)
- NBEA (neurobeachin)
- DDR2 (discoidin domain receptor tyrosine kinase 2)
- ARHGAP22 (Rho GTPase activating protein 22)
- SLC4A7 (solute carrier family 4 member 7)
- SEC61A1 (SEC61 translocon subunit alpha 1)
- TMEM178B (transmembrane protein 178B)
- ZBTB20 (zinc finger and BTB domain containing 20)
- TMEM14B (transmembrane protein 14B)
- PAG1 (phosphoprotein membrane anchor with glycosphingolipid microdomains 1)
- SLC38A2 (solute carrier family 38 member 2)
- ATM (ATM serine/threonine kinase)
- PPP1R15A (protein phosphatase 1 regulatory subunit 15A)
- FBXL2 (F-box and leucine rich repeat protein 2)
- PHC2 (polyhomeotic homolog 2)
- MYO1E (myosin IE)
- MTHFD1L (methylenetetrahydrofolate dehydrogenase (NADP+ dependent) 1 like)
- AEBP2 (AE binding protein 2)
- EGFR (epidermal growth factor receptor)
- INTS6 (integrator complex subunit 6)
- RANBP2 (RAN binding protein 2)
- MBNL2 (muscleblind like splicing regulator 2)
- MAGED1 (MAGE family member D1)
- KYNU (kynureninase)
- SPDYA (speedy/RINGO cell cycle regulator family member A)
- AFF3 (ALF transcription elongation factor 3)
- CSGALNACT1 (chondroitin sulfate N-acetylgalactosaminyltransferase 1)
- ZNF780B (zinc finger protein 780B)
- HDAC4 (histone deacetylase 4)
- KIRREL1 (kirre like nephrin family adhesion molecule 1)
- EIF2S2 (eukaryotic translation initiation factor 2 subunit beta)
- NCOA3 (nuclear receptor coactivator 3)
- DIP2C (DIP2 acetate--CoA ligase C (putative))
- SHOC2 (SHOC2 leucine rich repeat scaffold protein)
- GPATCH2L (G-patch domain containing 2 like)
- RNF217 (ring finger protein 217)
- HSPA5 (heat shock protein family A (Hsp70) member 5)
- SHISA5 (shisa family member 5)
- ENO2 (enolase 2)
- BPTF (bromodomain PHD finger transcription factor)
- FERMT2 (FERM domain containing kindlin 2)
- SUPT6H (SPT6 homolog, histone chaperone and transcription elongation factor)
- AKAP12 (A-kinase anchoring protein 12)
- MMAB (metabolism of cobalamin associated B)
- PHF14 (PHD finger protein 14)
- ST3GAL6 (ST3 beta-galactoside alpha-2,3-sialyltransferase 6)
- PER3 (period circadian regulator 3)
- EXOC4 (exocyst complex component 4)
- AHNAK (AHNAK nucleoprotein)
- NR3C1 (nuclear receptor subfamily 3 group C member 1)
- LCORL (ligand dependent nuclear receptor corepressor like)
- MNMIP1 (manchette microtubule inner protein 1)
- ASCC3 (activating signal cointegrator 1 complex subunit 3)
- ZFYVE28 (zinc finger FYVE-type containing 28)
- OGDH (oxoglutarate dehydrogenase)
- BRIP1 (BRCA1 interacting DNA helicase 1)
- ARHGAP12 (Rho GTPase activating protein 12)
- FBN1 (fibrillin 1)
- SMAD2 (SMAD family member 2)
- OGA (O-GlcNAcase)
- FAM177A1 (family with sequence similarity 177 member A1)
- HILPDA (hypoxia inducible lipid droplet associated)
- GPR173 (G protein-coupled receptor 173)
- CADM1 (cell adhesion molecule 1)

Decreased expression (100):
COL1A1, FN1, GAPDH, STC1, HLA-B, B2M, SERPINE1, STAT1, ITGB1, SPARC, COL6A1, NDRG1, CD44, TIMP3, FNDC3B, TGFBI, MT2A, ZEB1, IFI6, ZC3HAV1, COL6A2, POTEF, HSP90AA1, TNNC1, ZNF292,
FRMD4A, COL1A2, PARP14, PTMA, HLA-C, VIM, HNRNPA2B1, RBM39, TFPI2, XPO1, MYH9, TMSB10, ZNFX1, ANXA2, CDH13, CALU, COL4A2, CTNNB1, IFIT3, P4HA1, SP100, ACTR2, CALM2, TPT1, IER3,
SEPTIN7, HIF1A, TPM4, SAMD9, ABL2, HLA-A, TIMP1, SPAG9, IFIH1, YWHAB, NUCKS1, COL5A1, YWHAZ, PALM2AKAP2, RPS6, ZMYND8, MX1, ZBTB38, GOLGA4, RAB1A, RYBP, HSP90AB1, VCAN, KIF5B, CTSB,
DDIT4, MAP3K2, ANGPTL4, MED13L, IL1B, PKM, LDHA, TPM1, ANLN, CDCP1, ADAR, TGM2, TNS3, PTK2, RPS2, BMPR2, PRRC2C, DSTN, ACSL3, KDM3A, ALCAM, RUNX1, KMT2E, NCKAP1, PEAK1

Gene list: Cloxacillin (sodium)_RPMI-7951
Cloxacillin (sodium) perturbation in RPMI-7951 cell line (Tahoe Therapeutics)
